Organism: Homo sapiens
Source: Enrichr library SysMyo Muscle Gene Sets
Set type: genes differentially expressed in disease samples or models against controls
Resource: http://sys-myo.rhcloud.com/

Down-regulated or lower (117):
TMEM258, CCDC167, MRPL14, SERPINB1, LDLR, CD59, RNASE2, NIPA2, PTS, DYNLT1, SLC38A2, TES, B3GALT6, RP4-560B9.4, TMEM208, ARPC2, RTN4, PLSCR1, GORAB, ALG8, CSRP3, GNAI3, CLIC1, IFI27, H2AZ1,
GPATCH4, SKIC8, PWP1, DDX39A, CNN1, VSIG4, MORF4L2, CYP2R1, CORO1C, TIMM10, NGLY1, LSM8, ADAMTS8, TUBB, B3GAT3, ANXA2, AOPEP, SLC36A4, ATP1A1, CHAC2, S100A11P1, SELENOS, HACD1, HOXA-AS3, SLC17A5,
CDC42, RAB9A, PSMA4, SCARNA15, ETS2, UGP2, PBDC1, RAMP3, CAVIN3, RANBP6, TMTC3, XIST, GNL2, ELOC, NINJ2, SELENOT, TUBA1B, RSU1, ALOX5AP, MRPL15, C19orf81, GLIPR2, SNRPD1, TUBB4B, S100A11,
TLR2, CD14, OCIAD2, DCUN1D5, PPP4R1, PROCR, MIX23, PCP4, CCL2, EMP3, RAB5IF, SLC35B1, DDX5, TUBA1C, GAP43, ACTR3, CCT8, SGK1, TUBB6, NANS, TMBIM6, SNRPB, PSMB1, PAK1IP1, PRELID1,
AC093673.5, RPL22L1, SNHG6, TIMM17A, FAM238B, BAG2, PTRH2, ABRACL, ORMDL2, TM2D2, S100A9, CMC2, AMD1, NOP10, MYOT, TNFAIP6, YWHAH

Gene set: MGS588 Human myocardium ischemic cardiomyopathy v healthy GSE21610
Study: GSE21610
